Genes Up-Regulated In Expression In Drosophila S1 Line Encoding Toxic Repeat-Containing dsRNA GSE42910
Homo sapiens, Enrichr library HDSigDB Human 2021

Study: GSE42910
Set type: gene signatures collected for Huntington's disease research
Resource: https://www.hdinhd.org/

Genes (100):
- PICALM (phosphatidylinositol binding clathrin assembly protein)
- HGD (homogentisate 1,2-dioxygenase)
- NTM (neurotrimin)
- MAPK9 (mitogen-activated protein kinase 9)
- DHRS11 (dehydrogenase/reductase 11)
- CIAO1 (cytosolic iron-sulfur assembly component 1)
- OPCML (opioid binding protein/cell adhesion molecule like)
- SEMA5A (semaphorin 5A)
- PSAT1 (phosphoserine aminotransferase 1)
- SREK1 (splicing regulatory glutamic acid and lysine rich protein 1)
- SERPINB3 (serpin family B member 3)
- PABPN1 (poly(A) binding protein nuclear 1)
- RAP1GAP2 (RAP1 GTPase activating protein 2)
- EPC2 (enhancer of polycomb 2)
- RIN2 (Ras and Rab interactor 2)
- REM1 (RRAD and GEM like GTPase 1)
- PIP5K1A (phosphatidylinositol-4-phosphate 5-kinase type 1 alpha)
- FZD7 (frizzled class receptor 7)
- SARS2 (seryl-tRNA synthetase 2, mitochondrial)
- CTRB2 (chymotrypsinogen B2)
- SLC18A1 (solute carrier family 18 member A1)
- LSAMP (limbic system associated membrane protein)
- SLC3A1 (solute carrier family 3 member 1)
- DGKI (diacylglycerol kinase iota)
- DDO (D-aspartate oxidase)
- ABCG2 (ATP binding cassette subfamily G member 2 (JR blood group))
- SRSF3 (serine and arginine rich splicing factor 3)
- RALA (RAS like proto-oncogene A)
- MRE11 (MRE11 double strand break repair nuclease)
- SLC25A34 (solute carrier family 25 member 34)
- DAO (D-amino acid oxidase)
- ALPL (alkaline phosphatase, biomineralization associated)
- IGLON5 (IgLON family member 5)
- ABCC4 (ATP binding cassette subfamily C member 4 (PEL blood group))
- ADD1 (adducin 1)
- SARM1 (sterile alpha and TIR motif containing 1)
- IFT56 (intraflagellar transport 56)
- H2AC21 (H2A clustered histone 21)
- SLC35D2 (solute carrier family 35 member D2)
- DSCAML1 (DS cell adhesion molecule like 1)
- MTHFD2 (methylenetetrahydrofolate dehydrogenase (NADP+ dependent) 2, methenyltetrahydrofolate cyclohydrolase)
- COQ4 (coenzyme Q4)
- RRAD (RRAD, Ras related glycolysis inhibitor and calcium channel regulator)
- AMPD2 (adenosine monophosphate deaminase 2)
- CAPN9 (calpain 9)
- PFDN2 (prefoldin subunit 2)
- SLC35D1 (solute carrier family 35 member D1)
- GEN1 (GEN1 structure-specific endonuclease)
- ADD2 (adducin 2)
- KCNK18 (potassium two pore domain channel subfamily K member 18)
- CELF5 (CUGBP Elav-like family member 5)
- NUP210 (nucleoporin 210)
- GGACT (gamma-glutamylamine cyclotransferase)
- SORD (sorbitol dehydrogenase)
- CYP27A1 (cytochrome P450 family 27 subfamily A member 1)
- ABAT (4-aminobutyrate aminotransferase)
- GLDC (glycine decarboxylase)
- FZD2 (frizzled class receptor 2)
- CLN3 (CLN3 lysosomal/endosomal transmembrane protein, battenin)
- SNAP91 (synaptosome associated protein 91)
- JAGN1 (jagunal vesicle mediated transporter 1)
- GTF2A2 (general transcription factor IIA subunit 2)
- SLC18A2 (solute carrier family 18 member A2)
- EGFL7 (EGF like domain multiple 7)
- RALB (RAS like proto-oncogene B)
- FZD1 (frizzled class receptor 1)
- CTR9 (CTR9 component of Paf1/RNA polymerase II complex)
- MORN5 (MORN repeat containing 5)
- SERPINB4 (serpin family B member 4)
- MAPK10 (mitogen-activated protein kinase 10)
- RSPH1 (radial spoke head component 1)
- EPC1 (enhancer of polycomb 1)
- HPD (4-hydroxyphenylpyruvate dioxygenase)
- F10 (coagulation factor X)
- MTHFD2L (methylenetetrahydrofolate dehydrogenase (NADP+ dependent) 2 like)
- TBXAS1 (thromboxane A synthase 1)
- DGKZ (diacylglycerol kinase zeta)
- APAF1 (apoptotic peptidase activating factor 1)
- SRSF7 (serine and arginine rich splicing factor 7)
- SLC25A35 (solute carrier family 25 member 35)
- TDG (thymine DNA glycosylase)
- MAPK8 (mitogen-activated protein kinase 8)
- SEMA5B (semaphorin 5B)
- GCDH (glutaryl-CoA dehydrogenase)
- SRSF11 (serine and arginine rich splicing factor 11)
- ARSI (arylsulfatase family member I)
- BCL2L2 (BCL2 like 2)
- ADD3 (adducin 3)
- APTX (aprataxin)
- DIPK2A (divergent protein kinase domain 2A)
- HPGD (15-hydroxyprostaglandin dehydrogenase)
- FHOD1 (formin homology 2 domain containing 1)
- GNPNAT1 (glucosamine-phosphate N-acetyltransferase 1)
- NUP210L (nucleoporin 210 like)
- ARSJ (arylsulfatase family member J)
- CTRB1 (chymotrypsinogen B1)
- CELF6 (CUGBP Elav-like family member 6)
- ARSB (arylsulfatase B)
- DSCAM (DS cell adhesion molecule)
- ZDHHC6 (zDHHC palmitoyltransferase 6)
